Gene list: AMMECR1
Species: Homo sapiens
Database: Harmonizome dataset CM4AI KOLF21J CRISPRi Gene Perturbation Atlas
Description: Alport syndrome, mental retardation, midface hypoplasia and elliptocytosis chromosomal region gene 1. The exact function of this gene is not known, however, submicroscopic deletion of the X chromosome including this gene, COL4A5, and FACL4 genes, result in a contiguous gene deletion syndrome, the AMME complex (Alport syndrome, mental retardation, midface hypoplasia, and elliptocytosis). Alternatively spliced transcript variants encoding different isoforms have been found for this gene. [provided by RefSeq, Jan 2010] (NCBI Entrez Gene Database, 9949)
Set type: gene perturbation
Association: gene-gene perturbation associations by differential expression of gene A following perturbation of gene B
Measurement: gene expression by RNA-seq

Increased expression (271):
DRD3, ADAP2, CRB1, OR2A7, OR1C1, PADI4, ALOXE3, DAO, GPR37L1, RGPD5, SUN3, PNPLA1, HKDC1, SERPINA10, AQP4, GPR150, INSYN1, HMX1, LURAP1L, AKR7L, POF1B, TPBGL, TNN, TBX20, B3GNT3,
CBX4, GPNMB, WDR76, ESR1, VWF, TRPV6, NPAP1, MYBPC3, DPEP1, SLC46A2, NHLRC4, CABP4, TNFRSF13B, PPP3R2, PCDHB8, SLC16A11, RAB10, PKP1, TBX15, AFM, SKOR2, FABP12, SPDYE11, DLL4, ADAT3,
B3GNT8, IL2RA, ATOH1, MYO16, KLLN, GYS2, C2orf78, ABCA6, CPB1, CELA1, AADACL3, RSPO3, TNFSF10, TNIP3, KCNRG, HCRTR2, BRINP3, FAM221B, GCKR, GNAT3, MS4A15, KIAA2012, NWD1, NAPSA, CIMIP2C,
SLC2A2, WDR64, PAPOLG, RDH8, C10orf53, AP1G1, LY6K, IMPG2, SELL, ABCA9, GATA4, ASB11, MYH8, OR2I1, ADAMTSL4-AS2, H3-7, SMIM35, TEX13C, MSANTD5, CBLIF, TBXT, PMIS2, GBP6, GBP2, KL,
STRN4, C11orf24, CALCA, LOC107986837, PCDHA2, RAB41, TAS2R39, TBX21, P2RY4, LAPTM5, ENPP6, CD274, SCRT2, TACSTD2, ASIC5, HAL, FAM131C, VCX3A, RBM46, SAA2, SASH3, C1QL3, CCK, TBX5, IL5,
PDE6C, LY96, HTR3B, ENDOU, CCL27, GAGE10, SEH1L, APP, MR1, THBD, RBMXL3, VAX2, CYP2C18, VSTM1, ZMYND12, GPR50, PTPN22, KRT17, COPS3, P2RX1, HS3ST6, CLEC7A, NOG, OR56A3, HPX,
MUC17, ENTPD3, EMP1, FAM177B, C11orf16, MAB21L1, SPATA3, CD55, SMIM23, ISL2, CSTA, SLC22A24, TNR, PIH1D2, BTNL8, IL19, ARR3, HHLA2, SPATA31E1, TMED8, DNAH8, MS4A12, CASQ1, ABI3, ADCY10,
ASCL3, SERPINB2, GPR149, NKX6-3, CNGB1, SMPD1, GOLGA8N, PMCH, LHX1, FAM161B, KRTAP4-1, GPR78, GOLGA8Q, GOLGA8R, MEIG1, MOBP, TSPAN32, OR5B2, LRRC74B, SLITRK2, NT5C1A, TXN2, ZC3H12D, SLC7A4, AGR2,
CALML5, CD8A, CHP2, TGM1, MMP12, IFNE, TMEM156, PTPN7, KCNH8, ANKRD1, SLX1A, ELOVL5, GCAT, ATXN3, PGGT1B, RSRP1, HNRNPU, FLYWCH2, TBX19, DDT, HAPLN1, PENK, PHYHIPL, P2RY11, ULBP3,
TBPL2, TRRAP, ZNF404, LGALS4, SMIM24, SRBD1, CDK13, FLVCR1, CXCL12, COMMD9, VIPR2, TTLL2, ART4, ALDH3A2, ADAM17, SPHK1, HEPHL1, RAB6A, DCAF4, KCNMA1, MEGF10, PDE4DIP, XRN1, ARHGAP39, RAB8B,
RRN3, HMCN1, EPHX3, MNAT1, RPL7A, RMDN2, OPN3, SLC25A25, C17orf75, MYO6, TET2, TSPAN6, BICDL2, SAXO6, CACNG4, ITCH, CASP10, CHST11, MTBP, XPO5, TRPM7

Decreased expression (105):
- FBXO22 (F-box protein 22)
- ZNF221 (zinc finger protein 221)
- PLA2G10 (phospholipase A2 group X)
- THAP10 (THAP domain containing 10)
- ZNF502 (zinc finger protein 502)
- SEMA4F (ssemaphorin 4F)
- BIK (BCL2 interacting killer)
- TMEM204 (transmembrane protein 204)
- AMMECR1 (AMMECR nuclear protein 1)
- MARCHF11 (membrane associated ring-CH-type finger 11)
- CLCN2 (chloride voltage-gated channel 2)
- ACRBP (acrosin binding protein)
- C7orf57 (chromosome 7 open reading frame 57)
- ALDH1A1 (aldehyde dehydrogenase 1 family member A1)
- AZU1 (azurocidin 1)
- ZNF296 (zinc finger protein 296)
- THBS3 (thrombospondin 3)
- POM121L2 (POM121 transmembrane nucleoporin like 2)
- GALNT15 (polypeptide N-acetylgalactosaminyltransferase 15)
- CLCN1 (chloride voltage-gated channel 1)
- APOBEC4 (apolipoprotein B mRNA editing enzyme catalytic polypeptide like 4)
- AMZ2 (archaelysin family metallopeptidase 2)
- SLC35D3 (solute carrier family 35 member D3)
- MAMSTR (MEF2 activating motif and SAP domain containing transcriptional regulator)
- FER1L6 (fer-1 like family member 6)
- CD5 (CD5 molecule)
- AP5S1 (adaptor related protein complex 5 subunit sigma 1)
- CELF2 (CUGBP Elav-like family member 2)
- CA7 (carbonic anhydrase 7)
- C8orf48 (chromosome 8 open reading frame 48)
- APLN (apelin)
- SULT1A3 (sulfotransferase family 1A member 3)
- MUSK (muscle associated receptor tyrosine kinase)
- NRROS (negative regulator of reactive oxygen species)
- GNAT2 (G protein subunit alpha transducin 2)
- C12orf76 (chromosome 12 open reading frame 76)
- ZBED6 (zinc finger BED-type containing 6)
- SULT1C2 (sulfotransferase family 1C member 2)
- CD248 (CD248 molecule)
- ANAPC5 (anaphase promoting complex subunit 5)
- ENTPD2 (ectonucleoside triphosphate diphosphohydrolase 2)
- ISL1 (ISL LIM homeobox 1)
- CCNI2 (cyclin I family member 2)
- IQCN (IQ motif containing N)
- SPATA20 (spermatogenesis associated 20)
- ACP7 (acid phosphatase 7, tartrate resistant (putative))
- ITGB7 (integrin subunit beta 7)
- DBR1 (debranching RNA lariats 1)
- C10orf105 (chromosome 10 open reading frame 105)
- TDRD10 (tudor domain containing 10)
- SLC25A35 (solute carrier family 25 member 35)
- MARCHF10 (membrane associated ring-CH-type finger 10)
- STARD5 (StAR related lipid transfer domain containing 5)
- CARD6 (caspase recruitment domain family member 6)
- TMEM53 (transmembrane protein 53)
- MFSD6L (major facilitator superfamily domain containing 6 like)
- AHRR (aryl hydrocarbon receptor repressor)
- TYMP (thymidine phosphorylase)
- APOH (apolipoprotein H)
- DNAJB13 (DnaJ heat shock protein family (Hsp40) member B13)
- ALX3 (ALX homeobox 3)
- GORAB (golgin, RAB6 interacting)
- TSLP (thymic stromal lymphopoietin)
- SERPINB4 (serpin family B member 4)
- RELT (RELT TNF receptor)
- FANCA (FA complementation group A)
- GPATCH8 (G-patch domain containing 8)
- RPL10 (ribosomal protein L10)
- MAOB (monoamine oxidase B)
- TGFB1I1 (transforming growth factor beta 1 induced transcript 1)
- UBE2O (ubiquitin conjugating enzyme E2 O)
- KLK1 (kallikrein 1)
- L3MBTL3 (L3MBTL histone methyl-lysine binding protein 3)
- SCRN1 (secernin 1)
- FAM186B (family with sequence similarity 186 member B)
- JAGN1 (jagunal vesicle mediated transporter 1)
- LRP6 (LDL receptor related protein 6)
- VAMP4 (vesicle associated membrane protein 4)
- MPZ (myelin protein zero)
- ANXA7 (annexin A7)
- ANKRD9 (ankyrin repeat domain 9)
- IPMK (inositol polyphosphate multikinase)
- LRRC42 (leucine rich repeat containing 42)
- NPY1R (neuropeptide Y receptor Y1)
- SEMA4A (semaphorin 4A)
- OR52A1 (olfactory receptor family 52 subfamily A member 1)
- COL2A1 (collagen type II alpha 1 chain)
- NAPG (NSF attachment protein gamma)
- GPALPP1 (GPALPP motifs containing 1)
- DTX4 (deltex E3 ubiquitin ligase 4)
- ZNF782 (zinc finger protein 782)
- CLIP2 (CAP-Gly domain containing linker protein 2)
- TRIM38 (tripartite motif containing 38)
- TMEM120B (transmembrane protein 120B)
- RPL39L (ribosomal protein L39 like)
- ULK2 (unc-51 like autophagy activating kinase 2)
- SOX10 (SRY-box transcription factor 10)
- SFI1 (SFI1 centrin binding protein)
- HARS2 (histidyl-tRNA synthetase 2, mitochondrial)
- RPS13 (ribosomal protein S13)
- DNM1 (dynamin 1)
- SET (SET nuclear proto-oncogene)
- SWAP70 (switching B cell complex subunit SWAP70)
- TRAPPC1 (trafficking protein particle complex subunit 1)
- SSBP1 (single stranded DNA binding protein 1)
